# monastrol-596

Organism: Homo sapiens
Source: Harmonizome dataset CMAP Signatures of Differentially Expressed Genes for Small Molecules
Set type: small molecule perturbation
Association: gene-small molecule associations by differential expression of gene following small molecule perturbation
Measurement: gene expression by microarray

Increased expression (100):
ABCG1 ADISSP AGGF1 ALDH3B2 AQP3 ASAH1 ASCC1 ATP6V0A1 ATRX B3GAT3 BCL2L1 C1orf115 C3orf52 CA7 CAVIN1 CCHCR1 CCSER2 CD44 CDK5RAP2 CHAC1 CHERP COG5 CR1 CRIM1 CRTC1
DELE1 DMWD DYRK2 ELMO2 EPN3 ERF FEZ2 FGFR4 GBE1 GLRX HPX HUS1 ITGA5 LIG3 LIM2 LPAR1 LRRC1 MAP2K3 MAPKAPK2 ME1 MFAP3L MRPL44 MYOC NADK NCKAP1
NDN NOL3 NPY NR4A1 NUDT4 OPRPN PCGF1 PCSK7 PDGFB PHLDB1 PLCG1 POMT2 PPP1R10 PRB1 RNF141 RNF24 RNGTT RPS6KA4 RRAS SCAMP1 SCYL3 SEC24D SERBP1 SERINC3 SGMS1
SHANK2 SLC23A2 SLC2A10 SLC7A11 SORT1 SPTLC2 SQSTM1 SRP72 SRSF8 STAT3 TCEA2 TK2 TMEM161A TNFRSF13B TNS2 TPST2 TSPAN32 URM1 VASP VAV2 VPS13D WDCP WSCD1 ZFP36 ZNF710

Decreased expression (99):
- MYOZ3 (myozenin 3)
- H1-2 (H1.2 linker histone, cluster member)
- TOE1 (target of EGR1, exonuclease)
- DAPP1 (dual adaptor of phosphotyrosine and 3-phosphoinositides 1)
- EFNA3 (ephrin A3)
- DLK2 (delta like non-canonical Notch ligand 2)
- EPX (eosinophil peroxidase)
- PTGES2 (prostaglandin E synthase 2)
- ENO3 (enolase 3)
- CACNA1S (calcium voltage-gated channel subunit alpha1 S)
- PLEKHM2 (pleckstrin homology and RUN domain containing M2)
- OMG (oligodendrocyte myelin glycoprotein)
- CHKB (choline kinase beta)
- DPM3 (dolichyl-phosphate mannosyltransferase subunit 3, regulatory)
- STX1A (syntaxin 1A)
- GLS2 (glutaminase 2)
- TCP10L3 (t-complex 10 like 3 (pseudogene))
- MAPK3 (mitogen-activated protein kinase 3)
- LMNB2 (lamin B2)
- TUBA4B (tubulin alpha 4b)
- HCG4B (HLA complex group 4B)
- IL19 (interleukin 19)
- GJD2 (gap junction protein delta 2)
- HEATR3 (HEAT repeat containing 3)
- ECE2 (endothelin converting enzyme 2)
- COPZ2 (coat protein complex I subunit zeta 2)
- PELP1 (proline, glutamate and leucine rich protein 1)
- PAK3 (p21 (RAC1) activated kinase 3)
- GMIP (GEM interacting protein)
- UBQLN4 (ubiquilin 4)
- KCNJ14 (potassium inwardly rectifying channel subfamily J member 14)
- H4C11 (H4 clustered histone 11)
- DCP1A (decapping mRNA 1A)
- RASGRP1 (RAS guanyl releasing protein 1)
- SLC6A4 (solute carrier family 6 member 4)
- HOXC4 (homeobox C4)
- TMEM121 (transmembrane protein 121)
- DAGLA (diacylglycerol lipase alpha)
- EPHA4 (EPH receptor A4)
- IRAK4 (interleukin 1 receptor associated kinase 4)
- SCNN1G (sodium channel epithelial 1 subunit gamma)
- ZNF250 (zinc finger protein 250)
- KIF5A (kinesin family member 5A)
- SLC66A3 (solute carrier family 66 member 3)
- PIEZO2 (piezo type mechanosensitive ion channel component 2)
- RNF43 (ring finger protein 43)
- PRKCE (protein kinase C epsilon)
- STAB2 (stabilin 2)
- TUT1 (terminal uridylyl transferase 1, U6 snRNA-specific)
- COX17 (cytochrome c oxidase copper chaperone COX17)
- H2AJ (H2A.J histone)
- NKAIN1 (sodium/potassium transporting ATPase interacting 1)
- SNHG20 (small nucleolar RNA host gene 20)
- SPINK4 (serine peptidase inhibitor Kazal type 4)
- OR7E47P (olfactory receptor family 7 subfamily E member 47 pseudogene)
- DIXDC1 (DIX domain containing 1)
- ZFHX4 (zinc finger homeobox 4)
- LAIR2 (leukocyte associated immunoglobulin like receptor 2)
- KCNC3 (potassium voltage-gated channel subfamily C member 3)
- LRFN4 (leucine rich repeat and fibronectin type III domain containing 4)
- CTSD (cathepsin D)
- TRIM25 (tripartite motif containing 25)
- H2AC17 (H2A clustered histone 17)
- DRP2 (dystrophin related protein 2)
- GABRG2 (gamma-aminobutyric acid type A receptor subunit gamma2)
- INSIG2 (insulin induced gene 2)
- ZNF74 (zinc finger protein 74)
- HABP2 (hyaluronan binding protein 2)
- DYNC2H1 (dynein cytoplasmic 2 heavy chain 1)
- PRSS2 (serine protease 2)
- ZNF768 (zinc finger protein 768)
- CFAP70 (cilia and flagella associated protein 70)
- SLC25A28 (solute carrier family 25 member 28)
- MYL5 (myosin light chain 5)
- C1orf159 (chromosome 1 open reading frame 159)
- FZD2 (frizzled class receptor 2)
- KPTN (kaptin, actin binding protein)
- PGAP4 (post-GPI attachment to proteins GalNAc transferase 4)
- EIF5A2 (eukaryotic translation initiation factor 5A2)
- ZNF408 (zinc finger protein 408)
- MOSPD3 (motile sperm domain containing 3)
- LOC145678
- PPP2R2D (protein phosphatase 2 regulatory subunit Bdelta)
- ERN2 (endoplasmic reticulum to nucleus signaling 2)
- DUSP8 (dual specificity phosphatase 8)
- SLC4A1 (solute carrier family 4 member 1 (Diego blood group))
- TGFB1I1 (transforming growth factor beta 1 induced transcript 1)
- SDC3 (syndecan 3)
- KCNQ3 (potassium voltage-gated channel subfamily Q member 3)
- MGP (matrix Gla protein)
- PUS7L (pseudouridine synthase 7 like)
- ARHGEF6 (Rac/Cdc42 guanine nucleotide exchange factor 6)
- IGFBP6 (insulin like growth factor binding protein 6)
- NFKBIL1 (NFKB inhibitor like 1)
- KLHL26 (kelch like family member 26)
- FAM114A2 (family with sequence similarity 114 member A2)
- ZNF134 (zinc finger protein 134)
- SEMA6B (semaphorin 6B)
- DNAJB2 (DnaJ heat shock protein family (Hsp40) member B2)
